FOSL1 (DataSet_01_171)
Homo sapiens, KnockTF

Method: differential expression after knockdown or knockout of a transcription factor or cofactor; direction is not given

Most changed genes, in the source's order (499):
CLCA2 KRT81 HPD NPNT CADM2 ADGRG6 VDR CCL5 SLC1A7 C3 CXCL8 ITGB8 RGS5 INHBA BIRC3 KCNIP1 SATB1 SLC7A2 MX1 PDGFRL VSIR SRGN SPX NTRK2 FOSL1
NPR3 TXNIP BAALC S100A9 CAVIN2 NRXN3 HBEGF EOMES PADI2 KRT7 INHBE IL22RA2 PLEKHA6 IL1RAP CDH1 KRT8 KCTD14 RTL9 XAF1 CHAC1 CD14 KRT15 HMCN1 GBP2 YPEL1
PDE3A KRT86 GDF15 NFE2L3 IFI30 APLN IL7R HHIP MIR622 KRT18 TSLP VCAN GFRA1 SERPINE1 NID2 LOC374491 SLC2A3 DDIT4L RCAN3 MATN2 ADAMTS1 PMAIP1 TPD52L1 CREB3L1 CXCL6
CARNMT1 IGFN1 ARHGDIB IGFBP2 MEF2C KHDRBS3 LINC00052 TMEM184B PSG5 PSG9 IFI44L AGTR1 APOL3 ADAMTS3 ACTA2 NEK10 HP B3GALT5-AS1 LRRN1 IL6 CCL20 L1CAM GPR180 PLSCR4 SCN9A
IFI27 OAS3 EN1 CXCL10 PDE5A PODN IFIT1 PSG7 ANKRD55 LINC02901 APCDD1 CD274 MIR101-1 ITGA4 SLITRK2 IKZF2 NTSR1 ATP6V1G1 TNFAIP6 JARID2 PTPRE PELI1 FRMD8 GRAMD2B CCDC3
ZNF847P CALCB GMPR EDN1 CDH10 PTGIS SIRPB1 RXFP1 LSAMP CCPG1 CPOX SH2D4A EGR1 CCDC80 TGM2 BGN ALDH1L2 DSP EFHD1 ANAPC13 TNFSF15 EYA1 CRABP2 IL34 PDHX
GUCY1A2 PAPPA ANGPTL1 NEO1 SCARA5 CEMIP2 EPHA4 SIRPD PRRX1 AMMECR1 MILR1 HS6ST3 GNA14 TLCD4 MTRR MOSPD1 CRYAB APOLD1 TLL1 CACNB2 FCGR2A S100A8 MAP7 AMOT NIPAL3
EIF5A2 UBE2L6 FBXW10 TCF7L1 EDNRA ZNF204P GALNT1 CITED4 SERTAD2 FGF5 SLC14A1 SLC9A6 C3orf52 ST8SIA6 MFSD2A SAMD9L LOC732275 AJUBA CA13 SRF JAG2 TRIB3 CD82 IFIT3 HPGD
PCDH18 LGALS9 CSF3R CDKN2C ACBD7 MRPS14 MTARC1 DSC2 DACH1 OAS1 LGALS3BP ALPL SACK1B PLD6 PGF PDLIM7 TMEM217 GALNT6 IGFBP3 ENPP1 SEC24A TSHZ1 MT1F CHD5 PARP9
GNPNAT1 TFR2 APOBEC3G EFR3B CA9 PPDPFL TAF11 DIO2 FANK1 P2RX6 ARSJ STMN2 LAMA4 FIBCD1 NUAK2 P2RX5 RHPN1-AS1 TAP1 RNF157 GALNT18 RAB11FIP1 GRHL3 ZNF618 CHRDL2 MIR154
CHRNB4 CHRM3 PRUNE2 SLC41A2 JAG1 SIRPG FBN2 ZNF93 MIR219A2 NPY4R BTBD3 DNAJB4 PI15 BST2 USP53 BDNF NDP TOX2 TYMP OLFML2B CEBPA DKK1 ANKRD2 B3GNT5 YOD1
MXRA5 NAPG ONECUT2 SULF2 CHRNA5 EFEMP1 PRICKLE1 NBN DLC1 SLC12A6 CAP2 NEDD9 CLDN11 PPARGC1A PLA2G4A LY6E ISLR2 SYNPO CXCL5 TFPI2 LACTB FAM43A KIF21A ST6GALNAC5 ANKRD46
OR7A10 PRKAG2 MGARP GEM GOLT1B MBD5 NANOS1 FMO5 IFIH1 ITGB5 BMP4 CNNM4 RAB42 ABI3BP SLC1A3 TMTC2 EGLN3 PPP1R11 GRAP NTNG1 DUSP8 NFATC2 FAM167B OR7G1 GALNT13
MPC1 CCL2 LAMB3 COL21A1 ROPN1L CLDN12 PTPRJ CSRNP1 RFLNA PLA2G4C FAM222B UNC13A SLC35G2 FGF18 RIGI TMEM91 INPP5A SMPD3 GPR174 GAS1 MMP1 OR1D2 CPEB2 MIR221 VGLL4
SNORA41 SH3PXD2A DYNLT3 PDCD4 CLTA ELF3 KLHL2 VCAM1 SEMA3D CRIP1 PPP4R4 ERMP1 VPS37B IGFBP4 GOLGA6A FHIT VGF BRD3 LRRC55 C8orf58 NAPRT PSAT1 APOL1 BAIAP2L1 BOC
EBF1 RGS4 STAMBPL1 SOWAHD P2RY2 PCDH7 VMA22 TMTC3 EHMT1 FGFR4 SPHK1 CLIC5 MAST4 SYNPO2 LOC100288814 DGKB ACSL5 IL2RA QNG1 P2RY6 CIMAP3 POMK CHI3L1 ST6GAL1 CNTROB
HOXA6 ABTB3 KCNN4 HDAC5 LRRTM1 HEY1 IRGQ SLC15A3 GATA2 MNS1 AKIRIN1 GNGT1 OR4D11 ISLR CCN1 PRSS35 ZFPM2 SLC36A1 PCDH1 XYLT1 SAMD4A OGFRL1 ADGRB2 ZNF596 FXYD7
HOXB5 BORCS5 LIF PTGDS UBE2V2 RAB18 DDAH1 ADAMTSL5 SYCP2 CDH2 IGSF3 PLXDC1 PARP14 RAPGEFL1 FZD3 ADAMTS4 SLC2A14 SMCO4 OTUD1 ITM2A ST6GALNAC4 MIR32 LIN28A SLPI IGFBPL1
FAM241A SPINT2 LHFPL6 HNF4G OLFML3 EDNRB ISM1 WNT2B TBC1D10B EFR3A B4GALT6 PCK2 RSAD2 MRAS MINAR1 LYZ PBXIP1 GCNT1 KIF2B ARHGAP26 HORMAD1 DNAJC22 TUSC2 NOVA1 OSGIN2
CRIM1 ERAP1 TAPBPL TMEM106A PXDC1 RALGPS2 SESN2 SLC35A5 RAB9A LRRC32 DGKD SCOC SYP CCDC28A CLCF1 EVA1C ACSS1 SERPINB8 ABCB10 SLC1A4 CLMN SOX9 FSTL3 KDM1B
